BTK knockdown 96h A375
Homo sapiens, Enrichr library L1000 Kinase and GPCR Perturbations

Set type: genes differentially expressed after knockdown, knockout, mutation or overexpression of the named gene
Resource: https://clue.io/

Up-regulated or higher (300):
A4GALT A4GNT AAMP ACKR4 ACTMAP ACTR6 ACVR1B ACVRL1 ADCY1 ADCY10 ALX4 ANKRD53 APOBR APOL5 ASCL3 ASMTL ATP12A ATRNL1 ATXN3 AURKB AVPR1A AVPR2 BCL2L11 BMP3 BPESC1
BTBD8 C11orf58 C2CD2 C5AR2 CAMK2A CASZ1 CBLC CCDC81 CCT8 CD93 CFAP46 CFAP68 CHD2 CHD4 CHRNE CILK1 CITED1 CNGB3 CNIH3 CNNM1 COBL COL8A1 COPG2IT1 CPT2 CSH1
CSH2 CSHL1 CTNNAL1 CYP11B1 DAPK3 DCTN1 DELEC1 DENND2D DENND6B DGCR6L DGKG DLGAP2 DNAH3 DNAJC28 DNAJC4 DOK3 DRC11 DRD2 DRD3 DSCR4 DSPP DUX4L8 DYRK1B EML2 ENTPD3
EPHA1 EPM2A ERC1 ETV3 FCGR1A FCGR2B FETUB FNDC11 FUT5 GABRA4 GABRB1 GABRB2 GABRG3 GARNL3 GHRHR GLE1 GNAT2 GNB3 GOLGA8G GPR3 GRIA4 GRID2 GRIN2D GRIP1 GRM3
H2AC18 H2BC21 H3C1 H3C12 H4C1 H4C4 HCG4B HECW1 HES1 HIF1A HNRNPA3P1 HOXA4 HOXB8 HR44 HRH4 HS3ST3B1 HTR4 HTR7 ICOSLG IFNA8 IFNB1 IFT22 IGHG1 IL17RA IL4R
INE1 INSRR IQCH ITPK1 KCNA1 KCNB2 KCNC1 KCNJ14 KCNJ5 KCNQ1DN KCNV2 KIAA1661 KIF25 KIR2DS3 KLHL1 KLHL22 KLHL35 KRT19P2 KRTAP5-9 L3MBTL1 LCOR LILRB5 LINC00588 LINC00652 LINC01558
LOC100127886 LOC100130354 LOC100507164 LOC220077 LOC257152 LOC729164 LPAL2 LRRC3 LRRC40 LRRC41 LY6G6E LYRM9 MAGOH2P MAML3 MAP3K20 MAX MBD1 MGAT3 MGC13053 MICOS10P1 MIP MIR600HG MTCL2 MTMR10 MYO3A
NEUROG3 NGRN NOVA2 NPHP1 NPY2R NR1I3 NR5A1 NR5A2 NR6A1 NRG1 ODAD2 OGFOD3 OPRL1 OR2B6 OR2C1 OR2H1 OR2H2 OR2J2 OR2W1 OR7A10 OR7C1 OS9 P2RY6 PACS1 PAPPA2
PARVA PAX4 PCDH11X PCDHB8 PDE12 PDE5A PDE6B PDPR PEX5L PHIP PLA2G4A PLA2R1 POU3F4 PPBPP2 PPP2R3B PRDM5 PRL PRMT5 PRO2964 PRRG3 PSG11 PSMF1 PTGDR2 PTPRB PTTG2
PVT1 QTMAN RAB40A RAB6B RASA3 RCVRN RGR RGS12 RHO RHPN1-AS1 RNH1 RPS28 RUNX2 SARDH SARS2 SCN3B SCNN1D SEMA3D SIPA1L1 SLC27A6 SLC28A2 SLC4A3 SLC5A4 SLC7A10 SLC9A2
SLPI SMAD5-AS1 SMG6 SMIM2 SPAG11A SPTBN5 STXBP5L SYT12 TAF13 TAS2R14 TAS2R3 TAS2R8 TBX1 TBX5 TCFL5 TEX12 TEX13B TEX28 TEX41 TFDP3 THAP9 THPO TKFC TLX2 TMEM161A
TMSB4Y TRA2A TRPC3 TRPM6 TSHZ2 TTTY2 TUB TULP2 ULBP1 URB1 VENTX VENTXP1 VPS54 WDR41 WRNIP1 XAB2 ZNF221 ZNF391 ZNF43 ZNF440 ZNF549 ZNF614 ZNF674 ZNF682 ZNF701

Down-regulated or lower (300):
ABCB8, ABCB9, ADAM29, ADAMTS3, ADGB, ADGRV1, AFTPH, AHCTF1, AHSA1, AMBRA1, AMDHD2, AMIGO2, ANKRD27, ANXA2, AP1G2, APOBEC2, APOL2, ARIH2, ARL14, ARPC1B, ASPH, ATF7IP, ATOSB, ATP5PO, ATXN2L,
AZI2, B4GALT6, BIN3-IT1, BIRC5, BMS1, BORCS6, BRMS1, BUB1, C14orf93, C1QBP, CALML4, CCNF, CCNJ, CD38, CD46, CDKN1C, CEBPZ, CELSR3, CENPS, CEP76, CEP85, CERS2, CFAP44, CFAP70, CHAF1B,
CHEK2, CLN6, CLPS, CLSTN1, CLTA, CLTB, CNNM3, CNOT1, COL4A6, COPB2, CRYGC, CRYGD, CS, CTF1, CTRB2, CYB561D2, DAG1, DARS2, DCAF1, DDB1, DDX23, DESI2, DFFA, DGUOK, DIAPH3,
DLG1, DNM1, DNM1L, DOLPP1, DPH2, DTX2, EEF1E1, EFHD2, EGLN1, EHMT1, ELOA, ELOVL1, EMD, ERCC3, ERG28, EXOSC7, EXT2, EYA3, FABP2, FASTKD2, FKRP, G3BP2, GALNT1, GCKR, GFM1,
GIT1, GLP2R, GPBP1L1, GZMH, HAUS4, HBS1L, HDAC3, HDAC7, HECTD3, HTR1D, IGHV5-78, IKZF4, INHBA, INSL4, INTS13, INTS5, IPO13, ITGA10, JMJD6, KCNC2, KHDRBS1, KIR2DS1, KLRD1, KPNA3, LEPROTL1,
LMO7, LOC100129361, LPAR6, LPCAT4, LRP10, LRP5L, MALT1, MAP3K14, MBNL1, MCM7, MED6, MED8, MGST2, MIF, MIS12, MKNK1, MLNR, MOS, MPIG6B, MRPS33, MSL3, MT2A, MTF1, MUL1, NAA35,
NDUFAF3, NDUFAF5, NDUFB3, NDUFB5, NDUFB6, NDUFS1, NIN, NINJ2, NME1, NME6, NUDT21, NUP98, OAZ1, OLFML3, OSBPL3, PAK4, PANK4, PDE3A, PDHA1, PF4V1, PGAP6, PIN4, PLEKHA1, PLEKHM1, PMM2,
PMPCB, PNLIP, POLR2B, POLR2J4, PPP2R5A, PQBP1, PRKD1, PRPSAP1, PSMB10, PSMB5, PSMB8, PSMD7, PSME3, PSRC1, PTAFR, PTRH2, PURA, QDPR, RAB3D, REST, RHEB, RMND5A, RNPEPL1, ROBO1, ROPN1B,
RPL13A, RPL13P5, RPL15, RPL23, RPL24, RPL30, RPL37, RPL9, RPN1, RPP38, RPRD2, RPS14, RPS24, RPS29, RPS3A, RPS6, RRP8, RTN2, RTN4, S100PBP, SAP30, SBNO1, SCCPDH, SCFD1, SCTR,
SDF2, SEC61A1, SEMA6D, SF3B3, SGCE, SGK1, SGPP1, SH3BGRL3, SH3BP1, SKP1, SLC14A2, SLC22A2, SLC35A5, SLC38A2, SLC4A7, SLC7A5, SLCO1B3, SMAGP, SMG5, SMURF1, SNAPC5, SND1-IT1, SNX6, SP3P, SPATA31C2,
SPEF1, SPRY1, SPTAN1, SPTBN2, SPTBN4, SQSTM1, SREBF2, SSNA1, STAU1, STK38, TARBP1, TARBP2, TBC1D10B, TEX11, TIAL1, TIMM17A, TMEM134, TMEM144, TMEM156, TMEM186, TMEM87A, TMF1, TNFRSF1A, TRAF2, TRBC2,
TRGV5, TRIM52, TRMO, TRMT5, TRPM8, TSKS, TUBA1B, TUBA1C, TUBB, TUFM, TWF2, TYMS, TYW1, UCHL3, USP32, UXS1, VIM, YEATS2, ZDHHC24, ZDHHC7, ZNF362, ZNF41, ZNF468, ZNF484, ZSCAN5A
